Organism: Homo sapiens
Source: Enrichr library LINCS L1000 Chem Pert
Set type: genes differentially expressed after treatment with a drug or compound
Resource: https://clue.io/

Up-regulated or higher (49):
- GPER1 (G protein-coupled estrogen receptor 1)
- MFAP2 (microfibril associated protein 2)
- KDM5A (lysine demethylase 5A)
- KCTD12 (potassium channel tetramerization domain containing 12)
- PAN2 (poly(A) specific ribonuclease subunit PAN2)
- DKK3 (dickkopf Wnt signaling pathway inhibitor 3)
- UGCG (UDP-glucose ceramide glucosyltransferase)
- SNHG32 (small nucleolar RNA host gene 32)
- FBN2 (fibrillin 2)
- HMGB3 (high mobility group box 3)
- FBLN1 (fibulin 1)
- CDC45 (cell division cycle 45)
- IRS2 (insulin receptor substrate 2)
- DKK1 (dickkopf Wnt signaling pathway inhibitor 1)
- TIMP3 (TIMP metallopeptidase inhibitor 3)
- SYNE2 (spectrin repeat containing nuclear envelope protein 2)
- ADGRG6 (adhesion G protein-coupled receptor G6)
- JUP (junction plakoglobin)
- MMP2 (matrix metallopeptidase 2)
- MAFF (MAF bZIP transcription factor F)
- SOX4 (SRY-box transcription factor 4)
- PIH1D1 (PIH1 domain containing 1)
- NAP1L1 (nucleosome assembly protein 1 like 1)
- ANGPTL2 (angiopoietin like 2)
- H2AZ2 (H2A.Z variant histone 2)
- EDN1 (endothelin 1)
- GLUL (glutamate-ammonia ligase)
- HEBP2 (heme binding protein 2)
- SERPINF1 (serpin family F member 1)
- GNG11 (G protein subunit gamma 11)
- ITGB5 (integrin subunit beta 5)
- ADIRF (adipogenesis regulatory factor)
- GARRE1 (granule associated Rac and RHOG effector 1)
- GPX4 (glutathione peroxidase 4)
- RGS5 (regulator of G protein signaling 5)
- FBLN2 (fibulin 2)
- ALDH3A2 (aldehyde dehydrogenase 3 family member A2)
- COMT (catechol-O-methyltransferase)
- TFF1 (trefoil factor 1)
- AHNAK2 (AHNAK nucleoprotein 2)
- YBX3 (Y-box binding protein 3)
- PTPRE (protein tyrosine phosphatase receptor type E)
- NFIB (nuclear factor I B)
- MME (membrane metalloendopeptidase)
- KCNS3 (potassium voltage-gated channel modifier subfamily S member 3)
- TIMM17B (translocase of inner mitochondrial membrane 17B)
- NOP53 (NOP53 ribosome biogenesis factor)
- CREBL2 (cAMP responsive element binding protein like 2)
- CDKN1B (cyclin dependent kinase inhibitor 1B)

Down-regulated or lower (66):
- ADGRG1 (adhesion G protein-coupled receptor G1)
- AK4 (adenylate kinase 4)
- ALDOC (aldolase, fructose-bisphosphate C)
- AMMECR1 (AMMECR nuclear protein 1)
- ARG2 (arginase 2)
- ATP6V1D (ATPase H+ transporting V1 subunit D)
- BAG2 (BAG cochaperone 2)
- BHLHE40 (basic helix-loop-helix family member e40)
- BNIP3 (BCL2 interacting protein 3)
- C7 (complement C7)
- CALB1 (calbindin 1)
- CD74 (CD74 molecule)
- CDC20 (cell division cycle 20)
- CHST11 (carbohydrate sulfotransferase 11)
- CSGALNACT1 (chondroitin sulfate N-acetylgalactosaminyltransferase 1)
- CTSC (cathepsin C)
- CXCL8 (C-X-C motif chemokine ligand 8)
- DBI (diazepam binding inhibitor, acyl-CoA binding protein)
- DDIT4 (DNA damage inducible transcript 4)
- DHRS2 (dehydrogenase/reductase 2)
- EGR1 (early growth response 1)
- EGR3 (early growth response 3)
- ENO1 (enolase 1)
- F13A1 (coagulation factor XIII A chain)
- FAM162A (family with sequence similarity 162 member A)
- GALNT2 (polypeptide N-acetylgalactosaminyltransferase 2)
- GFPT2 (glutamine--fructose-6-phosphate transaminase 2)
- H2BC12 (H2B clustered histone 12)
- HIGD1A (HIG1 hypoxia inducible domain family member 1A)
- HLA-DRA (major histocompatibility complex, class II, DR alpha)
- HLA-DRB1 (major histocompatibility complex, class II, DR beta 1)
- IARS2 (isoleucyl-tRNA synthetase 2, mitochondrial)
- IGFBP3 (insulin like growth factor binding protein 3)
- IL1R2 (interleukin 1 receptor type 2)
- INSIG1 (insulin induced gene 1)
- ITPR1 (inositol 1,4,5-trisphosphate receptor type 1)
- ME1 (malic enzyme 1)
- MLLT11 (MLLT11 transcription factor 7 cofactor)
- NPR3 (natriuretic peptide receptor 3)
- P2RX5 (purinergic receptor P2X 5)
- P4HA2 (prolyl 4-hydroxylase subunit alpha 2)
- PAX8 (paired box 8)
- PDK3 (pyruvate dehydrogenase kinase 3)
- PFN2 (profilin 2)
- PGK1 (phosphoglycerate kinase 1)
- PGM1 (phosphoglucomutase 1)
- PLOD2 (procollagen-lysine,2-oxoglutarate 5-dioxygenase 2)
- PROM1 (prominin 1)
- PSAT1 (phosphoserine aminotransferase 1)
- PSPH (phosphoserine phosphatase)
- RAB9A (RAB9A, member RAS oncogene family)
- RBP1 (retinol binding protein 1)
- RCAN1 (regulator of calcineurin 1)
- RIOX2 (ribosomal oxygenase 2)
- SELENOP (selenoprotein P)
- SERPINE2 (serpin family E member 2)
- SFRP1 (secreted frizzled related protein 1)
- SLC2A1 (solute carrier family 2 member 1)
- SLC39A14 (solute carrier family 39 member 14)
- SPAG4 (sperm associated antigen 4)
- SRGN (serglycin)
- STC2 (stanniocalcin 2)
- SUB1 (SUB1 regulator of transcription)
- TFRC (transferrin receptor)
- TRIB3 (tribbles pseudokinase 3)
- VDAC1 (voltage dependent anion channel 1)

Gene list: LJP006 HA1E 24H-ZSTK-474-0.12
